# GPR31 knockdown 96h PC3

Organism: Homo sapiens
Source: Enrichr library L1000 Kinase and GPCR Perturbations
Set type: genes differentially expressed after knockdown, knockout, mutation or overexpression of the named gene
Resource: https://clue.io/

Up-regulated or higher (300):
TRIM27, ZNF8, CLDN17, IKZF2, CMA1, TAAR3P, OR12D2, RAD51B, ADPRH, MTNR1B, BTRC, FGF4, HLA-DRB4, TBC1D22A, SCAMP5, LY6G6E, CYP2A7, CACNG5, CA5A, FAM114A2, NPY2R, FGF23, TAS2R14, CYP19A1, ROBO4,
SLC5A5, TNFSF18, RPN1, INPP5K, TRPM3, RUBCN, SCN10A, CZIB, ATG10, MAPRE2, OR10C1, PGAP2, GRM6, CDC25C, MPI, LOC79015, SIRT3, SLCO5A1, EMID1, HCRT, OCA2, GAS8-AS1, ATP1A2, FBXW10B, COLEC10,
HHIPL2, NOD1, RMDN1, ZSCAN32, ADAMTS12, FOXH1, RPH3AL, DPY19L1, SHOX, UBE2D4, PIK3R4, FLJ11292, MMP26, TAB1, QTRT1, ART1, TAAR5, HMGB1, IK, DUSP22, SCNN1D, PREX2, HRH4, FUT4, ANGPT4,
SMOX, MOGAT2, AAAS, CD28, TYK2, CHRNB3, HNF4G, PPP4R4, HAAO, HCRTR2, PSPN, PROP1, NR2C1, UPK3A, H2BC15, TRMO, F2RL3, LOC100131298, POU4F2, TAS2R16, ZNF550, DPH5, GPKOW, LOC145678, IFNA4,
IRF4, HARS1, ABCB9, DOC2B, CD40LG, KIR2DS1, HTR6, CAV3, MFAP3, NOX3, ID2B, SMIM2, AKAP7, MOS, IL17A, RPIA, GOLGA6A, NPAS3, LIMD1, LCT, SP4, RXRB, PNLIPRP1, SYNGR1, GSTCD,
KLHL35, KRT32, MYF5, LOC100130331, KIR2DS3, GRIN2B, HCG4B, THPO, KLF8, MSL3, ZMYM6, HMGXB3, ZNF507, TAPBP, LAIR1, KRT19P2, TSPO2, RMND5A, ALDOA, PDZD7, HR44, SEPTIN4, ACHE, CDON, STS,
TRIM46, MAP2K5, LOC400084, KIR2DL4, CCL23, FAIM2, ARHGAP26, ENTPD7, RPL13A, IFNA10, EPHA5, OR10J1, MAS1, C1QBP, DND1, OR2W1, PDPR, LLPH, CXXC1, DNAH3, AK2, APBA1, COX15, PTPRB, ECEL1,
AKAP5, USP29, IGHG1, LINC00574, DCTN1, TAF6L, PSMA5, RASGRF1, ELAC1, KAT2A, IL36A, PTCD3, PRO2964, NCDN, CACNA1S, CEACAM3, DHODH, HECW1, TBX1, ADAM5, TRPV5, TUBGCP2, INE1, FRMD1, RFX3,
RPS6, SHFL, TAF4B, FOXN3-AS2, IFNA7, NPY6RP, PSG11, NMBR, TRPC6, CNGA1, ZP2, GNAT2, TAS2R4, RPL24, DELEC1, LPAL2, CASP10, EYA3, IL17RC, RWDD2B, MPP2, PKDREJ, ACBD4, TIAL1, DIPK2B,
CPSF7, PAX4, SPACA1, CHD1L, MIP, FAM66D, CYSLTR2, RBM19, PLA2G2F, CNDP2, OR2S2, ARHGAP10, TRIM66, SLITRK3, FAM86C1P, CTAGE1, CYP7B1, PFKFB4, RRH, SPINT3, SCLY, AMOT, PRR34, ULK4, TDRKH,
ABCB7, MARCHF5, RPL22, ADRA1A, LHCGR, HESX1, ESRRB, CACNA1G, KIF25-AS1, BTN1A1, EML3, IFNA16, MYCNOS, INHBC, GCDH, COLQ, TNFRSF11A, TAF1, SLC6A5, RSAD1, LOC100288594, SLC5A4, WRNIP1, IQSEC3, LRTM1,
IFNA21, GHITM, WDR5B, G6PC3, SLC9A5, TAS2R3, GFM1, TEK, HLA-DOA, OR1G1, KCNC3, COQ6, CSF1, CEACAM21, RHO, ZNF197, OR52A1, GEMIN7, ARHGEF15, PCSK6, SRR, TDRD3, PRORP, PRLR, OR2B2

Down-regulated or lower (300):
ACOXL, ACSBG2, ACTB, ACTL7B, ADAM3A, ADAMTS8, ADAMTSL2, ADGB, ADGRG1, AGFG2, ALKBH4, ALX3, ANKMY1, ANKRD7, ANP32CP, ARHGAP28, ARL15, ATP6V0B, ATP8B3, ATXN3L, BAZ2A, BMP3, BOK, BRD7P3, BRF1,
BTG4, C11orf24, C1orf35, C3orf36, CACNA1C, CACNA1I, CADM4, CAPN10, CARM1, CASS4, CCAR2, CCDC40, CCDC93, CCIN, CDK13, CDKL2, CELF1, CEMP1, CEP43, CFAP43, CFAP45, CFAP46, CHD9, CHERP, CHRNA4,
CHRNE, CKAP5, CLTA, CNGB1, CNTN6, CRACDL, CRCP, CREBBP, CRISP2, CROCCP3, CRYBG2, CRYGB, CRYGC, CTF1, CUEDC1, CUL3, DDX28, DLGAP2, DLGAP4, DMC1, DMRT1, DNAI2, DNASE2B, DOP1B, DRC11,
DRD4, DYM, EDN2, EFNA2, EFNB3, ELL, ENOPH1, EPB41L4A, EPPIN, ETV2, EXOC6B, EXOSC1, FAM182B, FAM20B, FAM224A, FEZF2, FGD1, FLJ21369, FN3K, FNDC8, FOXD3, FOXL1, FRAS1, FSCN2, GABRG3,
GADD45G, GAL3ST4, GALR2, GARNL3, GIPR, GNAT1, GPR135, GPR32, GRIK1, GRIN2D, GRIP1, GRK1, GSG1, H2AP, H3-4, HAND2, HCG9, HES2, HEXA-AS1, HOXB8, HS3ST3B1, IBA57, IFT22, IL5, IL5RA,
IMPG1, IQCE, IQSEC2, JPT2, KCNA2, KCNB2, KCNC2, KCNC4, KCNJ4, KDM8, KIF17, KIF1C, KIF24, KIFC3, KLHL29, KNL1, KRTAP1-3, LFNG, LHX5, LILRA5, LIM2, LIMK1, LINC00588, LINC00837, LINC02249,
LMTK2, LOC100127886, LOC100129648, LOC100287483, LOC399904, LRRC75B, LZTS1, MAK, MAPK4, MAPRE3, MARK4, MC2R, MED25, MEF2A, MEX3D, MGC4859, MIER2, MPIG6B, MROH9, MSH4, MTNR1A, MYO7B, NAG18, NEUROG1, NIN,
NOVA2, NPFFR1, NPHP1, NPPA, NR2F6, NR5A1, NRF1, NTN1, NTN3, OPRD1, OR7A10, OR7E87P, OXCT2, PAOX, PAPOLB, PBOV1, PCDHA10, PCDHA2, PCDHA9, PDE12, PER2, PHC3, PHF8, PHLDA3, PIN1P1,
PKD2L2, PKNOX1, PLA2R1, PLEKHG3, PMS2P4, POLR2J4, PRDM8, PREP, PRLH, PRMT2IP, PRMT8, PTGDR2, PTPRJ, PURG, PYGO1, PYY, RAB40A, RAB8A, RASAL2, RAVER2, RBBP5, RBMXL2, RCE1, RFXAP, RGS12,
RHCG, RIMS2, RNF2, RNF216, RPL3, RPS16, RPS20, RPS2P45, RPS3A, RS1, RUNX2, RXFP3, SAP30BP, SBF1, SEC14L4, SIGLEC8, SLC22A13, SLC25A31, SLC25A6, SLC4A5, SLC8A1, SMIM7, SNTB2, SNTG2, SNX29P2,
SOCS1, SOCS3, SOCS7, SPATA1, SPATA6, SPEF1, ST8SIA2, STAT5B, TACR3, TAF7L, TBL1Y, TBR1, TBX5, TCF3, TCL6, TCP10L3, TFDP3, TLE3, TM9SF3, TMEM121, TREH, TREML2, TREX2, TSSK1B, TTLL5,
TUBB7P, UBN1, UNC119, UPF1, USP2, USP53, VAC14, VPS53, WDR62, WIPF2, WNT1, XCR1, ZBBX, ZBTB7A, ZC3H7B, ZIC4, ZNF214, ZNF391, ZNF41, ZNF471, ZNF493, ZNF549, ZNF778, ZNF780B, ZNF814
